Silenced gene: TJP3
Species: Homo sapiens
Database: CM4AI KOLF21J CRISPRi Gene Perturbation Atlas, Harmonizome

Up-regulated genes (258):
MEIOSIN, PARP9, RSAD2, ESPNL, CLDN34, COL20A1, PITX3, SFTPB, PHOX2A, CHCHD5, WDR48, SGPP2, TMED1, IL22RA1, MEGF11, SLC9B1, MUTYH, SLCO2B1, ESR1, PRPF6, ADAM7, H3-5, HRH2, PADI1, MRC2,
MRPL20, EMC1, FGFBP2, RCC2, HCK, CYP3A4, CNTN6, GCKR, POP5, PSEN1, RHD, GCM1, RBM5, AARS2, SNPH, INSM1, BBLN, GCNT2, TMEM236, INPP5K, GABRG1, COL7A1, NFIX, S100A2, ABCC2,
RAG2, LOX, ADAMTS18, TUBB1, TPPP, LOC122526780, SPATA2, HECTD4, FMO3, TMIGD1, RGS9, GOLGA6L7, CLEC4G, ABCB7, SRPK3, TMEM190, SPMIP3, TSSK1B, MMP16, CCDC78, SHISA7, C11orf91, ETV7, GHRH, ICAM1,
USH1G, C9orf43, PPCS, RPS29, ASCL2, LRRN4, SLC6A3, DNAJB7, STT3A, ECD, TFAP2C, COX6C, ITIH4, GH2, OR51M1, ZAR1L, CLTRN, SLC17A8, AASS, AGTR1, HEATR3, ZBTB7C, NME8, TMEM244, NFE2,
TIGD3, LCN10, RPEL1, GPR22, MST1R, RHCG, ATP13A5, ABCB11, UTS2, HES2, HIC1, FAM131C, OR52A1, LRRD1, SPACA1, A1CF, THAP5, TXLNB, TMEM31, IL23A, NPIPA7, GGN, IL6, CLDN15, GFRA3,
OXT, NAP1L3, VASN, VPS39, SCN3B, SLC26A6, SLC46A3, C5orf47, SAG, COG3, MRPS25, SEPTIN12, CFAP43, CCDC38, SCIN, TMEM176A, PRR4, PCIF1, EMX2, VXN, C2CD2L, TAFA1, ASNSD1, ADAMTSL1, MMP20,
SRL, NUGGC, CD48, SUGP1, OR2AT4, TMEM191C, AKNAD1, GBX2, TASOR2, HSD17B13, OTC, DDAH2, CDKL1, CYSLTR1, LTA4H, DCLRE1C, ZNF804B, FAM216B, ABCC12, TCN1, DRAM2, IGF1, VTCN1, GPR17, CYP2J2,
HEATR5B, RSPH10B, KCNA2, ITM2A, FOXR1, SLC22A9, WNT4, EIF2S3B, CCR3, CSTA, KLK14, C6orf58, SLC16A6, CACNA1S, PRKCE, NPIPA9, RPAP2, RAPGEF3, WDR62, OFD1, DMRTC1, ZC3H11C, EID3, PF4V1, ATP6V1G1,
CCDC142, ENTPD2, GPR61, HOOK2, LEKR1, ANKDD1A, LOC124903372, SDR16C5, ZSWIM4, CD86, ECM1, SERPINA11, RPS6KB1, PIK3R1, RPS6KA3, SPDL1, COX8C, SLC28A1, TNR, CLIP1, APOA2, DEFB109B, SLC2A5, HMOX1, ATG4B,
SLC6A18, NXPH4, HTR4, YWHAH, CCNO, LRG1, FLI1, SH2B2, NANOS3, NMBR, PYY, ACSF2, HK3, PROZ, DAW1, TRPM8, NSRP1, TBC1D28, LHX6, PRKCB, SERPIND1, OR56A3, CD8B, SERPINB6, FUNDC1,
NRIP2, PAX7, PFN4, CXCR5, OR2F1, FBXL22, POTEI, TMEM86A
